Organism: Mus musculus (genes given as human orthologs)
Source: Harmonizome dataset RummaGEO Gene Perturbation Signatures
Set type: gene perturbation
Association: gene-gene perturbation associations by differential expression of genes across RNA-seq samples from NCBI GEO
Measurement: gene expression by RNA-seq

Increased expression (294):
FILIP1, LYPLAL1, GPM6B, PLEKHO1, LTBP3, P3H3, UBE2L6, KCNH3, FBLN5, RASGEF1A, CD24, ITGA4, BRS3, PLCXD1, LY9, CSNK1G2, TCF7, PTPN14, PCDHGB1, RGS16, RAB38, RGS2, ADAMTS1, NCF1, APOE,
DLG5, B4GALNT1, STAT4, IL1R2, TAB1, AAMP, ALG10, PEX11G, TMEM198, ENDOD1, TSC22D3, SAMD10, CHMP1B, MACROD2, CNIH3, OSTN, SEMA3B, SHFL, YWHAQ, RHOB, CCDC136, PACSIN1, GLRB, HAP1, FERMT2,
HSPA5, JUN, NANS, TUBB3, EML1, SDC1, SLC45A2, IRAG2, VGLL3, TMX2, EXOC6, CRTAM, USE1, ZNF367, EVC2, IL17RC, SLC17A6, CLSTN3, ALS2CL, CYTH3, NCAPH, TNFAIP3, UHRF2, NFKBIZ, GASK1B,
AGRN, TMPRSS5, CCNL1, PARP3, SLC24A5, CSF1, SIRPA, NRP2, SLAMF7, UGP2, LAPTM4B, CA14, IGF2BP3, MARVELD1, MYO1E, ISG15, STAT2, PLXNB2, TXK, COL5A1, MRAS, CD63, LY6G5C, DUSP6, MMP14,
DOCK1, PSMA1, ARL15, HMGN2, SLC25A25, HOXA11, EPS8, TAGAP, GARIN1B, KIAA1671, RASA3, ATL1, TUBB2A, STARD10, NES, PAX8, EGR2, HOXA5, FN1, STEAP1, SLC2A6, BCL2L11, LAT2, TYRP1, FRMPD3,
CXXC5, PADI6, DNAAF1, HOXB2, NCALD, LIMCH1, ZYX, DLGAP5, PFKFB3, FGR, ECSCR, EPHA3, PTOV1, SOX13, SMPD4, APP, PLEKHG2, MAMDC2, PRPH, PAQR6, TFEB, CRACR2B, TRERF1, NSMCE1, STAT6,
KIF20A, NTRK2, SELENOS, PKP4, PEG10, KIRREL1, NDFIP2, SLTM, CADM1, CRMP1, LITAF, CPE, SELENOV, CD160, LRRC4B, NENF, SYT4, SCN1B, CDC42EP1, RTKN, GNB5, LIMA1, CKAP4, NR4A2, CCL17,
IPCEF1, MPDZ, SGSM2, IGF2BP1, NRGN, BTG2, GAL3ST1, SMCO3, ARHGAP27, SARAF, SSBP3, MITF, FOS, MUTYH, GTSF1, DCT, ABAT, SPARC, GAMT, SKAP1, TPX2, ATP6V1G1, SOX10, EOMES, IL10RB,
GPR171, KDELR3, GRAMD4, CRYAB, DNAI1, KLF3, LRCH1, CHKA, INHBE, DDR1, CHSY3, KMT5C, NT5DC1, BRD9, ZBTB18, NDE1, WBP2, CNN3, TNFAIP2, CXCL9, PRKCD, NRN1, CP, TP53I13, CCN1,
TNK1, PLAGL1, TCEAL9, DDR2, ROBO1, FAM149A, SPP1, MLANA, MEIS2, ENTREP3, CMTM3, IRAK1, CTSW, RHOJ, BCL6, GZMA, MYOCD, PAX3, GMNN, GPNMB, PADI1, BATF, HERC6, CLIP2, COA8,
DPH7, ARL4D, KLHL3, FOSB, CD151, KCTD15, PLXNB1, ZFP36, PMEL, WTIP, GPR173, PARP12, SDCBP, LPCAT2, PTPRU, APOLD1, TMC6, GRAMD1B, CD244, WNT1, ARC, CD9, ADSS1, DZIP1L, WWC1,
NUDT18, SERPINH1, IRX3, HSPG2, TJP1, DGKZ, CHIT1, EEF1A1, WNT10B, SNN, IP6K3, PANK4, TCN2, RCN1, IRF1, PDZRN3, MC1R, FAM114A1, DZIP1

Decreased expression (318):
PMPCA, PIK3R5, NAA25, PPRC1, BCL2L1, ZNF608, RHOQ, DIP2C, LTA, SESN2, KAT14, SDCBP2, PIK3CD, CTSS, TTC39C, C21orf91, INPP4B, URB1, TMEM164, GRK2, LY75, FLNB, COA5, EGFL6, ITPR1,
GLIPR1, CAMK2G, DDIT4, IL3, SLC39A6, SCARB1, MDM2, BBS9, SCAF4, RAMP3, SEPTIN9, CTLA4, PLA1A, ZMAT3, MACROH2A2, HAVCR2, JAML, ICOS, SETD1B, HSPA9, PTPN22, AGPAT3, SERINC3, SCIN, FGF13,
SLC7A5, FAM20A, HECA, CBLB, LAD1, CXCR4, IQGAP2, POLR3B, SLC2A9, CD274, CD200, TPD52, ADAM19, ARFGEF2, PTGER2, RXRA, SLCO3A1, IZUMO1, SATB1, INSR, PRDM1, SHROOM3, PRR12, RHBDF2, LRRC41,
ATP2B4, RCC2, PTGFRN, ZBTB40, HEATR3, UBASH3A, STC2, DENND5A, TMEM45A, SLC9A7, ELMO1, RNF125, RBM6, SLC19A1, CDC25A, AKAP13, MICALL1, ATP8B4, S1PR1, SH3BGRL, FURIN, PRR36, GART, GRAP2, CRIM1,
SLC16A1, UCK2, ITK, NIBAN1, NID1, IL12RB2, DAPK1, MOB3A, MED22, KIF13A, KCNQ2, NABP1, DPP4, CCNG1, ZNF445, NOL6, BCDIN3D, CNDP2, NDRG1, STX6, MGMT, HEY1, CADPS2, PDGFC, EZH1,
CEP120, XYLT1, USP36, EGLN3, C1S, MAST4, AXL, NOTCH2, PTPN7, GZMB, ARHGAP30, TP73, WDR12, MAN2A2, ABL2, ADAM8, ARL4C, PHC3, DAPP1, ST14, HNRNPF, PNPLA7, ACP5, CD40LG, NUP214,
ZNFX1, FAM237B, NOLC1, ERCC5, DDIAS, CHAMP1, BOD1L1, LUM, BAZ2A, ABCC1, UBAP2, SESTD1, TLR1, IL10, ICE1, HAPSTR1, WIPF1, ZNF322, LYSMD2, ACO2, TNFRSF8, IL7R, PDCD6IP, NECTIN1, FNDC3A,
STK26, DKC1, MKNK2, NCSTN, DHX9, KSR1, NFKB1, CKMT1B, TNFRSF21, DDX21, JCAD, UPRT, LIF, MYBBP1A, TENT5A, HVCN1, BCR, CPOX, ATP13A2, GDF11, CCR4, TNFRSF4, IRF4, PLCH2, DCLK1,
CD80, ELL2, TGFBR3, RRP12, DIO2, CUX1, MTREX, GAK, ZNF395, ZNF280B, GPR55, LAMA5, GTSE1, PLAGL2, ENDOU, CYTIP, USPL1, ANGPTL3, XK, TGM5, CLDND1, TP53BP1, CD82, CDK20, ABCD3,
BDP1, RBPMS2, IL2RA, FERMT3, ATF3, IL23A, ASS1, AGPAT4, NUCLEOLIN, IL13, CFAP91, MAP1S, CRYBG1, INHBA, ODC1, MPZL3, VAV2, B4GALNT4, ALPL, ADAMTS3, CPD, THEMIS, PLOD2, MSN, SEMA6D,
ACTG1, USP54, INTS5, ITGB7, ST6GAL1, EPAS1, STAC2, YAP1, POGK, BAZ1A, CISH, TAOK3, MBOAT1, PLEKHA2, PRRG4, MBP, LEF1, EMILIN2, SHMT1, TES, C1QL4, KDM2B, IL2RB, TP53I11, NF2,
GPR146, TRPA1, MACIR, BTLA, IARS1, STK10, EGR3, GALNT6, MEGF11, PRF1, PPARG, OSM, SELL, CCDC86, RB1, PDE4B, PODNL1, ASPH, EMC1, AEN, FZD6, PCYT1A, YLPM1, CHERP, CDKN1A,
LPIN1, GALNT7, MALT1, ANKLE2, MYC, VPS26A, LMO2, NEB, CD36, DGLUCY, BEND5, VIM, CFAP20DC, LGALS3BP, IL12RB1, RSBN1, CYTH1, SYTL3

Set: GSE215086_0_v_2_batf_mouse
ot 1 spleen primary cells wt three rounds tumor challenge vs ot 1 boe spleen primary cells batf overexpression three rounds tumor challenge (RummaGEO, )
Study: GSE215086
Link: https://rummageo.com/term-search?q=GSE215086
